# Pauciarticular juvenile arthritis C0157917 human GSE1402 sample 430

Organism: Homo sapiens
Source: Enrichr library Disease Perturbations from GEO
Set type: genes differentially expressed in disease samples or models against controls
Resource: http://www.ncbi.nlm.nih.gov/geo/

Up-regulated or higher (330):
PPBPP2, CDX1, F2, MPP2, MYL4, NMNAT2, HOXC4, ITGA2B, PDGFRL, RYR3, GABRR2, LHCGR, FBLN1, PHEX, IGLV3-25, IFNW1, AQP4, RHO, DGKB, FABP3, CPN1, MAB21L1, PTH1R, CNR2, APOBEC2,
CKMT1A, CEACAM1, CCDC144A, SPOCK1, PRKN, GSTT4, ATXN7, LAMB1, ANKRD7, OMD, PTCRA, GPR161, PLCH1, SPIN2A, C7, TM4SF1, TMOD1, PDE6H, IMPG1, HESX1, KIAA0894, PCSK6, SLC22A14, PSPHP1, ALPI,
DNM3, CCNO, PTN, LALBA, TSPAN1, ADAM18, MSH4, LIMCH1, CADPS, SERPINB13, SPRY1, L1CAM, UGT2B11, CREB3L1, NPY2R, IFI44, CYP24A1, ITGB3, SPP2, TPSAB1, ADAM2, ANKRD6, MYH8, DMC1, SIX6,
SSX3, RAB27B, ITGA2, FGF2, DCLK1, TEK, NHLH2, EXTL1, MYBPH, IL6, PSPH, POU4F2, GRP, TEX28, IRS4, TFEB, SNAI2, TPD52L1, EPX, KCNK2, BTC, WDR73, FGF6, PON1, AADAC,
EPAS1, GTPBP10, LIPF, MAPK11, PDGFB, STARD13, MFAP3L, TG, MAGEB2, P3H3, LUZP2, DGCR5, TEDAR, NTF3, RHOBTB2, UGT8, NPAS1, TMCC2, CSF3, EPHA3, NIPAL3, TAC1, TMEM158, LIMS1, TSPAN7,
SLC9A7, ZNF197, SPATA31F2P, HEPH, CEACAM6, FABP2, CSN2, RORA, TSPAN6, CTNND2, TMPRSS2, CHRDL1, CLDN10, CLPS, SHC3, DRP2, HAS2, STK35, B3GALT2, SLC22A13, CA6, PAGE4, FRZB, XCL2, ACSBG1,
CPE, ELOVL2, LRRC17, HPX, MPL, ATP10A, CACNA1D, PNLIPRP2, HOXD8, RAG2, GYPA, LRRC32, ZC3H7B, LZTS3, BCHE, PHKA1, ADGRF5, HNF4G, ANGPT2, GULP1, PCK1, RAD51, PSG9, PEX12, POFUT1,
LINC00588, MMP8, MAGEA12, ETS1, E2F5, ANK2, TRHR, TCHH, FABP1, LY6D, PIGHP1, FGG, AASS, MAGI2, CETP, XKRY, IFI44L, SIX1, XIST, ANKRD1, NDP, TRAF4, RBMXL2, MLH3, LTF,
IFI27, PTPRB, TSPYL2, ATRNL1, H4C15, HOXD3, PPM1E, UGT2A2, SLC12A1, ZIC3, EFS, RAG1, SEPTIN5, ERC2, LBX1, KIAA0319, TAT, TNP2, PCLAF, GP9, GP5, ATP12A, GPRC5B, GPSM2, PSD3,
TNNC2, EFEMP1, GPR37L1, SULT1C2, SERPINB3, ANXA13, HPD, LINC01587, IFT54, TRPV6, FIP1L1, CAV2, ZIC1, HBG2, GPR135, GRM1, LOC100510292, FABP6, DIRAS3, TBX2, CSN3, GALNT18, HBB, SOX5, SI,
ABCB11, HSD11B2, LOC100510361, EPB42, ELAVL2, XYLB, KCNJ1, GPRC5A, STRN, GNAL, PITX2, MGAT4C, MYL9, MATN1, ARSF, HBD, SCGB2A2, ALOX15, HGFAC, CAPN9, CT62, HBA1, FLRT1, GNAO1, LEPR,
ACTN3, DKK1, MYO16, SLC6A11, RIT2, MB, FOXJ1, FOXF1, SOX30, IGLV@, LRRN3, TP53TG5, SSPN, REG1A, OR2J2, STMN2, RORB, ENDOG, C9, CLCA2, WFDC2, GPM6A, KIF17, DDX6, PLN,
PNLIP, MAP3K13, PCP4, CDR1, BIRC5, PPY, ABCA4, BBOX1, H1-4, FZD9, ARG2, ZNF132, MYH2, SLC4A4, MAGEB1, CNTN5, SERPINB2, TLX2, POP1, CABP1, MINAR1, SOX1, CRYBA1, ZKSCAN8, NPR3,
RNASE2, KCNC3, AQP1, FBN1, PF4V1

Down-regulated or lower (270):
TACR2, SLC39A4, AOPEP, H1-6, ABCC6P2, SNHG3, GRM8, YAP1, COCH, LRRC42, MTMR11, TTPA, LOC100287387, MED14, FGFR3, CFHR1, UHRF2, NID1, TBC1D12, AKR1C3, LPA, CDKN2A, CDK5, GAL, RPS4Y1,
PBX2, SCAND2P, LOXL1, POU1F1, TNFSF12, ZFY, GRIA2, ELP4, MTUS1, DPYD, MAGEB3, PRSS23, SPON1, AGO2, PIR, EFNA4, GBX2, DUXAP10, KIR3DL1, IL11, KIAA0087, PDE1A, MYBL1, HAO1, KCNJ13,
TIMM8A, LIN7A, PON3, GAL3ST1, ADGRV1, SLC26A3, CXCL6, ACTN2, GJA8, FOXN2, LIFR, PYGL, F9, LOC100507397, DCAF4, FBXL2, SULT2A1, AKR1D1, ALDH1A1, DOCK3, CDA, CX3CR1, KIR2DS5, CCL8, MCF2L2,
SIRPB1, FAM216A, ATP6V1G2, ZNF460, SAMD4A, SPOCK3, SHOX2, GPR162, PHTF1, SEPTIN4, CSH2, LOC101929524, ANXA9, RAB11FIP3, AOX1, DXO, REPS1, CDC42EP4, PDCL, F11, MATN2, ZPBP, KLHL23, CYB561D2, NT5E,
LOC652493, NACC2, KCNQ1, H4C2, F13B, MAP3K3, KPNA1, C10orf95-AS1, HSF2BP, TMEM268, B3GNT1, PPP6R2, GRIK3, WIF1, GALE, TRPA1, GSS, MTERF4, DSP, EMP2, TGFBR1, TUSC3, ACSM1, ODF2, PHKG2,
KCNA4, MYH10, SEPHS1, SLC38A6, MSMB, HLA-DRB4, CDH1, RPGRIP1, FBP2, ASL, RASAL2, CAPN11, HCG2P7, DDX17, KCNJ3, OAZ3, SHANK2, HLA-DQA1, CD79B, BGLAP, MCF2, PGAM2, SSX2, BAGE, APOH,
PRKG2, ASPH, PRAME, CST2, CPA3, PLG, JAKMIP2, C1orf21, TFAP2B, RORC, TRIM25, FAM76A, TULP2, ZRSR2P1, PDIA5, RPE65, DEFA6, AKAP5, FMOD, SSX2IP, STC1, CYP2C8, MPDZ, NR1H4, CHI3L1,
CEMIP, TRIM9, KLF4, CASP5, H2AC12, RASSF8, PSG3, GPR37, TSHB, MLLT11, SALL1, RYR2, TRADD, SNUPN, FRK, RHAG, TUBB7P, TBC1D31, FGFBP1, LOC100506002, ARMC6, POP7, TFCP2, MAGEB4, LOC652147,
ARHGAP11A, TYRP1, ZNF76, HCRTR1, GPM6B, CDC20, ZNF154, ATP2B3, LPAR4, ZNF140, MPPED2, RPL39, DFFB, KRT85, GALK1, YPEL1, TCEA2, VIPR1, CDH22, CXCL10, EPHX1, ABCA8, ARK2N, MS4A2, SNAP25,
COL13A1, FOXO4, H2AC15, BRDT, TCF4, MPHOSPH8, MEGF9, ARR3, MBTPS2, CTSV, TMPRSS15, NPTXR, USP9Y, LPCAT4, HLA-DRB3, CHRNA5, CEP112, SZRD1, GZMB, NFKBIL1, TNR, ASCL2, PTGDS, PLA2G15, UBE2H,
VNN2, ARHGAP32, RNASEH2A, MMP20, GRM3, MYOM2, RAB28, AFM, IL18RAP, OPRM1, MMP10, ADAM21, TNNI3, NVL, CA5BP1, COL9A3, KIAA0930, VILL, FANCC, ANG

Study: GSE1402
